Gene set: Dorzolamide (hydrochloride)_HT-29
Species: Homo sapiens
Database: Harmonizome dataset Tahoe Therapeutics Tahoe 100M Perturbation Atlas
Description: Dorzolamide (hydrochloride) perturbation in HT-29 cell line (Tahoe Therapeutics)
Set type: drug perturbation
Association: gene-drug perturbation associations by differential expression of gene following drug perturbation
Measurement: gene expression by RNA-seq

Increased expression (100):
RPL4 PLAUR TPT1 CYP3A5 ATP1B1 NECTIN2 VCL ASPH RPS2 RBM39 LAMB3 TNFRSF21 MKI67 CTNND1 ATAD2 OGA STK24 ST14 PITPNC1 ACTN4 SEMA4B HMGB2 RRBP1 EIF3A SET
PARP4 B4GALT5 EIF4H ETV6 YWHAG SEPTIN9 IMMP2L ANKRD11 TM4SF1 MYH9 HNRNPA2B1 HMGB1 NIBAN2 EZR ARHGAP32 SMAD3 JUP CALM2 ERRFI1 HSP90AA1 PRELID2 RAD21 HMGN2 ST3GAL1 CEACAM1
LAMA4 SH3BP2 SMYD3 RHPN2 AHNAK TXNRD1 CTTNBP2NL NPM1 PPP1R15A HSPA8 KRT19 TNFRSF10B SDC4 KCNK1 RPL13A TMEM45B SENP5 APOL1 MYO6 RPS18 HSP90AB1 BCL2L1 TMC5 ITGB1 PTPRH
LSR ACTR2 SPRED2 TM9SF3 KRT17 YWHAE MMP7 RAD51B TPR HNRNPU STAT3 PTPN1 ANK3 KLF5 PLEC CYRIB YPEL2 ARL6IP1 NFE2L2 NUSAP1 RSRC2 NPLOC4 CHD4 NFE2L1 CSE1L

Decreased expression (100):
- NDRG1 (N-myc downstream regulated 1)
- FTL (ferritin light chain)
- GAPDH (glyceraldehyde-3-phosphate dehydrogenase)
- PDIA3 (protein disulfide isomerase family A member 3)
- PABPC1 (poly(A) binding protein cytoplasmic 1)
- HSP90B1 (heat shock protein 90 beta family member 1)
- LDHA (lactate dehydrogenase A)
- P4HB (prolyl 4-hydroxylase subunit beta)
- FTH1 (ferritin heavy chain 1)
- LYZ (lysozyme)
- GFPT1 (glutamine--fructose-6-phosphate transaminase 1)
- P4HA1 (prolyl 4-hydroxylase subunit alpha 1)
- MBNL2 (muscleblind like splicing regulator 2)
- FOSB (FosB proto-oncogene, AP-1 transcription factor subunit)
- POTEF (POTE ankyrin domain family member F)
- HMGA1 (high mobility group AT-hook 1)
- HSPA5 (heat shock protein family A (Hsp70) member 5)
- DNAJC3 (DnaJ heat shock protein family (Hsp40) member C3)
- GOLGA4 (golgin A4)
- RPL21 (ribosomal protein L21)
- IARS1 (isoleucyl-tRNA synthetase 1)
- AGR2 (anterior gradient 2, protein disulphide isomerase family member)
- SLC2A1 (solute carrier family 2 member 1)
- TMEM65 (transmembrane protein 65)
- MBNL1 (muscleblind like splicing regulator 1)
- CANX (calnexin)
- PCCA (propionyl-CoA carboxylase subunit alpha)
- PKM (pyruvate kinase M1/2)
- PPDPF (pancreatic progenitor cell differentiation and proliferation factor)
- WASF2 (WASP family member 2)
- PDIA6 (protein disulfide isomerase family A member 6)
- DSTN (destrin, actin depolymerizing factor)
- ANXA2 (annexin A2)
- ATXN1 (ataxin 1)
- TRAM1 (translocation associated membrane protein 1)
- PCBP2 (poly(rC) binding protein 2)
- HMGCS1 (3-hydroxy-3-methylglutaryl-CoA synthase 1)
- VEGFA (vascular endothelial growth factor A)
- SLC7A11 (solute carrier family 7 member 11)
- GCLC (glutamate-cysteine ligase catalytic subunit)
- TMSB10 (thymosin beta 10)
- DGKH (diacylglycerol kinase eta)
- FNDC3B (fibronectin type III domain containing 3B)
- EPS8 (EGFR pathway substrate 8, signaling adaptor)
- RPS13 (ribosomal protein S13)
- SERP1 (stress associated endoplasmic reticulum protein 1)
- HM13 (histocompatibility minor 13)
- MUC5AC (mucin 5AC, oligomeric mucus/gel-forming)
- ZFP36 (ZFP36 zinc finger CCCH-type)
- RPL19 (ribosomal protein L19)
- SLC9D1 (solute carrier family 9 member D1)
- RPL27A (ribosomal protein L27a)
- SEC31A (SEC31 homolog A, COPII component)
- MAPK6 (mitogen-activated protein kinase 6)
- SPINT2 (serine peptidase inhibitor, Kunitz type 2)
- GMDS (GDP-mannose 4,6-dehydratase)
- PTPRK (protein tyrosine phosphatase receptor type K)
- MAGT1 (magnesium transporter 1)
- MTHFD2 (methylenetetrahydrofolate dehydrogenase (NADP+ dependent) 2, methenyltetrahydrofolate cyclohydrolase)
- CCNI (cyclin I)
- RBCK1 (RANBP2-type and C3HC4-type zinc finger containing 1)
- RPS5 (ribosomal protein S5)
- TRPS1 (transcriptional repressor GATA binding 1)
- FAM135A (family with sequence similarity 135 member A)
- EIF4G2 (eukaryotic translation initiation factor 4 gamma 2)
- FAM13A (family with sequence similarity 13 member A)
- RPS11 (ribosomal protein S11)
- TMBIM6 (transmembrane BAX inhibitor motif containing 6)
- BPTF (bromodomain PHD finger transcription factor)
- EIF4G3 (eukaryotic translation initiation factor 4 gamma 3)
- UBC (ubiquitin C)
- TJP1 (tight junction protein 1)
- EGR1 (early growth response 1)
- TMEM123 (transmembrane protein 123)
- ESRP1 (epithelial splicing regulatory protein 1)
- ASH1L (ASH1 like histone lysine methyltransferase)
- PDE4D (phosphodiesterase 4D)
- TTC3 (tetratricopeptide repeat domain 3)
- ARF4 (ARF GTPase 4)
- MORF4L2 (mortality factor 4 like 2)
- HYOU1 (hypoxia up-regulated 1)
- CSDE1 (cold shock domain containing E1)
- ZCCHC7 (zinc finger CCHC-type containing 7)
- UBN2 (ubinuclein 2)
- ASTN2 (astrotactin 2)
- RTN3 (reticulon 3)
- INTS6 (integrator complex subunit 6)
- SEL1L (SEL1L adaptor subunit of SYVN1 ubiquitin ligase)
- RPL8 (ribosomal protein L8)
- EEF2 (eukaryotic translation elongation factor 2)
- PATJ (PATJ crumbs cell polarity complex component)
- RAB1A (RAB1A, member RAS oncogene family)
- CNOT1 (CCR4-NOT transcription complex subunit 1)
- COPB1 (coat protein complex I subunit beta 1)
- SND1 (staphylococcal nuclease and tudor domain containing 1)
- SPDYA (speedy/RINGO cell cycle regulator family member A)
- COG5 (component of oligomeric golgi complex 5)
- UFM1 (ubiquitin fold modifier 1)
- RPS19 (ribosomal protein S19)
- SLC6A8 (solute carrier family 6 member 8)
